# S1PR3 knockdown 96h HCC515

Organism: Homo sapiens
Source: Enrichr library L1000 Kinase and GPCR Perturbations
Set type: genes differentially expressed after knockdown, knockout, mutation or overexpression of the named gene
Resource: https://clue.io/

Up-regulated or higher (300):
NENF, MMRN1, HR, PPY2P, TRAF2, SND1-IT1, GTF2H3, ASNS, PHLDA3, PIGT, CSN1S1, DIABLO, ELP6, NCK2, WAPL, FUT7, MYF5, ZC3H7B, ZNF76, PTPN1, INO80D, KIF3C, PTEN, FAM106A, ACSBG1,
RALGAPB, GJB1, SAFB, FAM3A, HOXD10, CNNM1, HOXD9, FBXO2, CRLF2, CSNK2A2, DMAC2L, MAL, UGT2B4, GNG7, H3-4, CSF2, MGST2, TTLL5, MAN1A2, ASMT, RPL13, BIRC7, TAF4, RRAD, CCDC198,
C5AR2, RPL15, MATN4, LOC399491, F7, TIMM17B, ADGRB2, HABP4, LRRC36, PHLDB1, ASIC3, TMEM40, PECAM1, SLC15A1, ASTE1, COL9A2, TIE1, RBP4, UBE2J1, OR1F2P, TMEM156, CCNL2, GPR4, IL21, BTN3A2,
MEF2A, GNAZ, SLC37A1, H2AC18, RAPGEFL1, FKBP1A, EMC3, SLC12A3, POPDC2, CBARP, HOXA10, DSG2, FAM124B, RPS10, CELSR1, TBL1Y, TRIT1, AVP, CHRNA10, SLIT3, LOC100129250, SMPD2, MIEF1, LAMTOR5, KCNK1,
NBN, RNASEH2B, ACLY, SLC5A7, ODF2, CUX2, ACHE, ABL1, NGB, MTA1, WNT1, GPRC5C, NKX2-2, TRADD, TECPR2, FGD2, BTG1, ATP8B4, CHAF1A, MCAM, MBL1P, FAIM, RHBDF2, ZNF512B, PFKFB2,
MIP, OR7E14P, GOLGA8H, PTPN3, GUCA1A, PSMC6, SLCO1C1, DNAAF1, SLC35E2B, DRICH1, BOLA1, RASGRF1, CPSF4, KANK3, RBMX, CATSPERB, CTBP2, CA6, YIPF3, CDK5R2, BST2, GP9, CTLA4, CLK2, GRK4,
PRDM12, ICA1, NDE1, EI24, AKAP5, BECN1, STX7, CFAP70, NFX1, TNXB, TUBG1, BRPF1, GSS, LRP6, PCSK1N, STARD3, MICALL1, SEC14L1, CRYBA2, KLHL25, ZC3H7A, OLFML1, DSC1, ARFGEF2, SCNN1B,
RPL39L, ABCB8, CHKA, RFPL3, SH3BP2, PPP2CB, NTHL1, EPB41L5, SLC35E2A, KIDINS220, ANKRD6, MAT1A, BFSP1, LY6G6E, GRK3, CSN2, TMC6, CSF2RA, BCAS2, FOCAD, RPL24, DYRK1A, CCDC7, SCFD1, OR3A3,
NPR3, CDK5R1, BTK, DZIP3, CARMIL1, KANK1, RAD17, SND1, SMC6, RASAL2, NKX2-8, KCNQ4, TAF9B, RAPGEF3, ACOT13, IRX5, DTNB, CDKN2D, NOL4, LYZL6, ANKS1B, IFT52, BMP3, MYH3, FDFT1,
HNF1A, FARP2, ZFTRAF1, AHCY, POLR1B, GGTLC1, SCAMP4, MGA, SFI1, DRC4, PIDD1, IKBKG, TCOF1, CHRNB3, NDST3, POLA2, GUCY1A2, POLL, FAM162A, TJP3, ZNF23, COBLL1, GAL3ST1, USP34, RAPSN,
TAF7, EIF3B, EPB41L1, AMDHD2, PRND, CABYR, BORA, INTS8, PHF10, TUBA4B, RPL7, GNL3LP1, QTGAL, CHUK, TRIP13, SIRAL2, PRR11, GPS1, CSNK1G1, ESRRB, SIM1, BPHL, PLA2G2D, DPY19L2P2, POLH,
NBAS, TP73, TFCP2L1, H1-1, ZIC4, PPP2R5B, RIPK4, CLN6, LARS2, FRMD4B, RAB27B, HUNK, DSN1, ENOSF1, SLC18A3, MAP3K5, MKRN3, CFAP44, RIGI, UBE2O, WEE1, TIMP1, SNX2, UBQLN4, UFL1

Down-regulated or lower (300):
ABCA1, ACAT2, ACRV1, ADRA1A, ADRA1D, AGPAT3, AGPAT4, AKAP6, ALDH9A1, AMH, ANAPC13, ANKRD2, ARK2N, ARSD, ASPSCR1, ATF2, ATF6B, ATF7, ATP5F1A, ATP8A1, BATF, BLZF1, BPNT1, BRINP1, BSN,
BTRC, C11ORF48, C1QL1, C9ORF38, CADM3, CARS2, CCAR2, CCDC134, CCDC30, CCL1, CCNT1, CD247, CD5L, CDC14B, CDC27, CDH12, CDH7, CDH9, CDK12, CEMP1, CENPO, CHML, CILK1, CIT, COL5A3,
COPB2, COPS8, CPAP, CREBZF, CRYGC, CSRNP2, CYP2C8, DALRD3, DDAH1, DDB1, DDX23, DGKG, DGKQ, DNAAF5, DNMT3L, ECH1, ECM2, EFR3B, ELOA2, ELOB, EMC1, EPHA5, ERCC3, EVI2A, EXT2,
F10, FAABTP, FBP2, FBXO22, FCHSD2, FCN2, FEM1B, FES, FGF20, FKBP4, FLJ20712, FUT9, G6PC1, G6PC2, GCLM, GCNT2, GEMIN8, GHR, GID4, GORASP2, GPATCH4, GRAP, GRIK2, GRTP1, GSG1,
GSN-AS1, HACD3, HAUS3, HBEGF, HINFP, HMGB1, HNRNPH2, HOXA7, HTR6, HTR7P1, ICE1, IDUA, IFNA4, IGLV6-57, IL1A, IL36R, IL9, ING1, ITGA1, JPH2, KALRN, KCNB1, KIAA1614, KIF4A, KLF7,
KLK2, LAMB4, LCAT, LHX5, LOC100130331, LOC157562, LOC400084, LOC729799, LONRF3, LPA, LPAL2, LPCAT4, LRAT, LSM12, LSM14B, LUC7L2, MAGEB4, MAGEC3, MAIP1, MAMLD1, MC3R, MID2, MINAR1, MORC3, MRPL2,
MRPL3, MRPL48, MTERF1, MTMR1, MYO7B, NAA15, NCAPH, NCBP1, NDST4, NEK2, NEUROG2, NMRK2, NPAS1, NPIPA1, NPTX2, NUCB2, OPN1SW, OPRK1, OPRL1, OR3A1, ORC4, OSBP, OSM, OXSM, PAIP1,
PARPBP, PBXIP1, PDE11A, PDP1, PEX12, PEX14, PIK3C2G, PIK3R5, PILRA, PITPNM3, PLEKHA5, PNP, PON1, POPDC3, POU2F3, POU6F1, PPP1R10, PPP1R2, PPP1R37, PPP3CC, PPP3R1, PPP4R4, PRB1, PRDM16, PRR16,
PSG11, PSMD4, PTBP1, PTPN9, PUS7L, PVRIG, PXMP4, RAB6A, RAB7A, RAC2, RARB, RASSF1, RBM12B-AS1, RBM39, RBM48, RBMY2FP, RCC1L, RCE1, REC8, REEP2, RFX5, RFX7, RHAG, RMDN3, RNASEH2A,
ROBO3, RPE65, RPL12, RPL19, RPL23A, RPL32, RPL41, RPLP0, RPLP1, RPS18, RRAGB, RRP8, RSRC1, RTF1, S100A5, SCN8A, SCNN1D, SCRN3, SCYL2, SDHD, SH2D4A, SHB, SIRT4, SLC18A2, SLC23A2,
SLC44A1, SLC5A5, SLC66A2, SLC7A2, SLC7A5, SLIT2, SMCO4, SMG9, SNRNP200, SOCS3, SP3P, SRD5A1, ST8SIA2, STARD7, STC2, STK17A, SYNGR3, TAS2R4, TCP10L3, THEM6, THPO, TMCO1, TMED7, TNFRSF21, TNFRSF4,
TPT1, TRAF6, TRMT9B, TRPC7, TWF1, TXNL1, UBASH3A, UEVLD, UGGT2, UGT2A3, UGT2B15, UNC5C, USP9X, VAC14, WSB1, WTAP, YPEL1, ZBTB6, ZFYVE9, ZKSCAN3, ZNF180, ZNF225, ZNF24, ZNF787, ZWILCH
